Gene set: BRD-K12343256_trametinib_HS578T_3_h_3.33_um
Species: Homo sapiens
Database: Harmonizome dataset LINCS L1000 CMAP Signatures of Differentially Expressed Genes for Small Molecules
Set type: small molecule perturbation
Association: gene-small molecule associations by differential expression of gene following small molecule perturbation
Measurement: gene expression by L1000 assay

Increased expression (28):
- 1060P11.3
- AEBP1 (AE binding protein 1)
- ASS1 (argininosuccinate synthase 1)
- CLEC2B (C-type lectin domain family 2 member B)
- CP (ceruloplasmin)
- DNAJA3 (DnaJ heat shock protein family (Hsp40) member A3)
- FNBP1 (formin binding protein 1)
- GADD45B (growth arrest and DNA damage inducible beta)
- ID1 (inhibitor of DNA binding 1)
- IDH2 (isocitrate dehydrogenase (NADP(+)) 2)
- IL1R1 (interleukin 1 receptor type 1)
- INSR (insulin receptor)
- KRT7 (keratin 7)
- LAMP3 (lysosome associated membrane protein 3)
- LYN (LYN proto-oncogene, Src family tyrosine kinase)
- MEIS1 (Meis homeobox 1)
- NLRP2 (NLR family pyrin domain containing 2)
- PEX11A (peroxisomal biogenesis factor 11 alpha)
- RARRES1 (retinoic acid receptor responder 1)
- RBP1 (retinol binding protein 1)
- S100A7 (S100 calcium binding protein A7)
- S100A8 (S100 calcium binding protein A8)
- SCGB2A1 (secretoglobin family 2A member 1)
- SERPING1 (serpin family G member 1)
- SFRP4 (secreted frizzled related protein 4)
- SLPI (secretory leukocyte peptidase inhibitor)
- SPARCL1 (SPARC like 1)
- STOM (stomatin)

Decreased expression (54):
- SAMHD1 (SAM and HD domain containing deoxynucleoside triphosphate triphosphohydrolase 1)
- LDHB (lactate dehydrogenase B)
- PHLDA1 (pleckstrin homology like domain family A member 1)
- GLIPR1 (GLI pathogenesis related 1)
- SLC19A2 (solute carrier family 19 member 2)
- TCN1 (transcobalamin 1)
- SPINK1 (serine peptidase inhibitor Kazal type 1)
- SERPINB2 (serpin family B member 2)
- DUSP14 (dual specificity phosphatase 14)
- CCL20 (C-C motif chemokine ligand 20)
- HMGA2 (high mobility group AT-hook 2)
- RGS4 (regulator of G protein signaling 4)
- DUSP6 (dual specificity phosphatase 6)
- GATA3 (GATA binding protein 3)
- CDH2 (cadherin 2)
- CCL2 (C-C motif chemokine ligand 2)
- BEX1 (brain expressed X-linked 1)
- PTX3 (pentraxin 3)
- PLAT (plasminogen activator, tissue type)
- STX1A (syntaxin 1A)
- IER3 (immediate early response 3)
- ALOX5AP (arachidonate 5-lipoxygenase activating protein)
- VEGFC (vascular endothelial growth factor C)
- SRSF2 (serine and arginine rich splicing factor 2)
- DKK1 (dickkopf Wnt signaling pathway inhibitor 1)
- HBEGF (heparin binding EGF like growth factor)
- KLF10 (KLF transcription factor 10)
- TLR4 (toll like receptor 4)
- S100A12 (S100 calcium binding protein A12)
- CXCL8 (C-X-C motif chemokine ligand 8)
- SFRP1 (secreted frizzled related protein 1)
- SPRY2 (sprouty RTK signaling antagonist 2)
- FOSL1 (FOS like 1, AP-1 transcription factor subunit)
- ASPH (aspartate beta-hydroxylase)
- TFF1 (trefoil factor 1)
- TFF3 (trefoil factor 3)
- ACTN1 (actinin alpha 1)
- AREG (amphiregulin)
- FABP4 (fatty acid binding protein 4)
- EGR3 (early growth response 3)
- LGALS4 (galectin 4)
- ZEB2 (zinc finger E-box binding homeobox 2)
- SOX9 (SRY-box transcription factor 9)
- GEM (GTP binding protein overexpressed in skeletal muscle)
- PHLDA2 (pleckstrin homology like domain family A member 2)
- STUB1 (STIP1 homology and U-box containing protein 1)
- MYC (MYC proto-oncogene, bHLH transcription factor)
- GASK1B (golgi associated kinase 1B)
- TNC (tenascin C)
- JMJD6 (jumonji domain containing 6, arginine demethylase and lysine hydroxylase)
- HAS2 (hyaluronan synthase 2)
- NAV3 (neuron navigator 3)
- LTF (lactotransferrin)
- LGALS3BP (galectin 3 binding protein)
